Organism: Mus musculus
Source: Enrichr library HDSigDB Mouse 2021
Set type: gene signatures collected for Huntington's disease research
Resource: https://www.hdinhd.org/

Genes (55):
Mab21l4 Slc5a1 Muc4 Casp12 Chgb Cldn23 Cysrt1 Trex2 Upk1b Slc1a1 Krt23 Serpinb11 Adgrf1 Sowahb Ephb3 Il33 Tm4sf1 Prss22 Epn3 Emp1 Elf3 Gjc2 Mal2 Plet1 Psca
Efemp1 Slc5a8 Frk Hoxd4 Calml3 Mal Folr1 Defb1 Scg3 Krt19 Ptgds Ccn3 Slc47a1 Fut9 Slc26a7 Gm5414 Krt13 Slc28a3 Tspan12 H3c13 Mobp Muc21 Tmem125 Slc25a48 Prss27
Tmprss11f Ankk1 Plpp1 Trim55 Slc6a14

Set: Up-regulated Genes In Blood From The 75 Wk Vs 40 Wk MJD84.2 Mice GSE108069
Study: GSE108069
